Organism: Homo sapiens
Source: Harmonizome dataset NIBR DRUG-seq U2OS MoA Box Gene Expression Profiles
Set type: drug perturbation
Association: gene-drug perturbation associations by differential expression of gene following drug perturbation
Measurement: gene expression by RNA-seq

Increased expression (2):
- MYL6 (myosin light chain 6)
- RPL37A (ribosomal protein L37a)

Decreased expression (14):
GPBP1, ACOT9, PSMB1, AASDHPPT, UQCRC2, RPL9, STMN1, PBK, COX6C, HNRNPLL, NPR2, SF3B6, DYNLL1, OSTC

Gene list: AA-79-SX47_1uM
Dose=1uM, 4-[[4-(4-Chlorophenyl)-2-thiazolyl]amino]phenol, Apoptosis Inducers;Sphingosine Kinase Inhibitors targeting VCP, DEGS1, SPHK1, SPHK2 (Novartis, 753704)
Link: https://pubchem.ncbi.nlm.nih.gov/compound/753704
